Organism: Homo sapiens
Source: Harmonizome dataset LINCS L1000 CMAP Chemical Perturbation Consensus Signatures
Set type: small molecule perturbation
Association: gene-small molecule associations by differential expression of gene following small molecule perturbation
Measurement: gene expression by L1000 assay

Increased expression (1):
- XPO7 (exportin 7)

Gene set: OVE-238
